Ataluren_A-172
Homo sapiens, Harmonizome dataset Tahoe Therapeutics Tahoe 100M Perturbation Atlas

Ataluren perturbation in A-172 cell line (Tahoe Therapeutics)

Set type: drug perturbation
Association: gene-drug perturbation associations by differential expression of gene following drug perturbation
Measurement: gene expression by RNA-seq

Increased expression (100):
- DCBLD2 (discoidin, CUB and LCCL domain containing 2)
- MYH9 (myosin heavy chain 9)
- COL3A1 (collagen type III alpha 1 chain)
- CALR (calreticulin)
- CSTB (cystatin B)
- HSPA5 (heat shock protein family A (Hsp70) member 5)
- SPTBN1 (spectrin beta, non-erythrocytic 1)
- ABCA1 (ATP binding cassette subfamily A member 1)
- HSP90AB1 (heat shock protein 90 alpha family class B member 1)
- APP (amyloid beta precursor protein)
- TRIO (trio Rho guanine nucleotide exchange factor)
- COL5A2 (collagen type V alpha 2 chain)
- SFTPA2 (surfactant protein A2)
- KCNMA1 (potassium calcium-activated channel subfamily M alpha 1)
- IGFN1 (immunoglobulin like and fibronectin type III domain containing 1)
- HNRNPA2B1 (heterogeneous nuclear ribonucleoprotein A2/B1)
- NFE2L1 (NFE2 like bZIP transcription factor 1)
- THBS2 (thrombospondin 2)
- BNIP3L (BCL2 interacting protein 3 like)
- CANX (calnexin)
- TMSB4X (thymosin beta 4 X-linked)
- OGA (O-GlcNAcase)
- AUTS2 (activator of transcription and developmental regulator AUTS2)
- DST (dystonin)
- ELL2 (elongation factor for RNA polymerase II 2)
- SOD2 (superoxide dismutase 2)
- TPM3 (tropomyosin 3)
- PALM2AKAP2 (PALM2 and AKAP2 fusion)
- CTSB (cathepsin B)
- LAMC1 (laminin subunit gamma 1)
- PDIA6 (protein disulfide isomerase family A member 6)
- KLF7 (KLF transcription factor 7)
- AHNAK2 (AHNAK nucleoprotein 2)
- MYOF (myoferlin)
- FLNB (filamin B)
- SLC39A11 (solute carrier family 39 member 11)
- HSP90B1 (heat shock protein 90 beta family member 1)
- YWHAZ (tyrosine 3-monooxygenase/tryptophan 5-monooxygenase activation protein zeta)
- SPTAN1 (spectrin alpha, non-erythrocytic 1)
- CD44 (CD44 molecule (IN blood group))
- AKAP12 (A-kinase anchoring protein 12)
- ARHGEF10 (Rho guanine nucleotide exchange factor 10)
- ERRFI1 (ERBB receptor feedback inhibitor 1)
- ZEB1 (zinc finger E-box binding homeobox 1)
- SCRN1 (secernin 1)
- WDFY1 (WD repeat and FYVE domain containing 1)
- YWHAE (tyrosine 3-monooxygenase/tryptophan 5-monooxygenase activation protein epsilon)
- CD109 (CD109 molecule)
- SBF2 (SET binding factor 2)
- CLIP2 (CAP-Gly domain containing linker protein 2)
- LDHA (lactate dehydrogenase A)
- HIVEP2 (HIVEP zinc finger 2)
- NAP1L1 (nucleosome assembly protein 1 like 1)
- USP9X (ubiquitin specific peptidase 9 X-linked)
- GOLGA4 (golgin A4)
- EEF2 (eukaryotic translation elongation factor 2)
- CALM2 (calmodulin 2)
- MACF1 (microtubule actin crosslinking factor 1)
- COL4A2 (collagen type IV alpha 2 chain)
- LOXL2 (lysyl oxidase like 2)
- ANKRD11 (ankyrin repeat domain 11)
- DIP2C (DIP2 acetate--CoA ligase C (putative))
- MEF2A (myocyte enhancer factor 2A)
- SH3BP5 (SH3 domain binding protein 5)
- KDM3A (lysine demethylase 3A)
- SLC22A23 (solute carrier family 22 member 23)
- ITGB1 (integrin subunit beta 1)
- RAB10 (RAB10, member RAS oncogene family)
- NPM1 (nucleophosmin 1)
- YWHAQ (tyrosine 3-monooxygenase/tryptophan 5-monooxygenase activation protein theta)
- PLOD2 (procollagen-lysine,2-oxoglutarate 5-dioxygenase 2)
- GLS2 (glutaminase 2)
- AKT3 (AKT serine/threonine kinase 3)
- CLTC (clathrin heavy chain)
- ATP13A3 (ATPase 13A3)
- LOX (lysyl oxidase)
- MDM2 (MDM2 proto-oncogene)
- FSTL1 (follistatin like 1)
- SET (SET nuclear proto-oncogene)
- IGF2R (insulin like growth factor 2 receptor)
- MBNL2 (muscleblind like splicing regulator 2)
- RND3 (Rho family GTPase 3)
- SMG1 (SMG1 nonsense mediated mRNA decay associated PI3K related kinase)
- UBQLN1 (ubiquilin 1)
- LRRFIP1 (LRR binding FLII interacting protein 1)
- COPG1 (coat protein complex I subunit gamma 1)
- DLG1 (discs large MAGUK scaffold protein 1)
- DENND5A (DENN domain containing 5A)
- PLEC (plectin)
- RHOBTB3 (Rho related BTB domain containing 3)
- FBN1 (fibrillin 1)
- ITPR3 (inositol 1,4,5-trisphosphate receptor type 3)
- IQGAP1 (IQ motif containing GTPase activating protein 1)
- FNDC3B (fibronectin type III domain containing 3B)
- SPIRE1 (spire type actin nucleation factor 1)
- EIF4H (eukaryotic translation initiation factor 4H)
- RIPK1 (receptor interacting serine/threonine kinase 1)
- TNIP1 (TNFAIP3 interacting protein 1)
- CSDE1 (cold shock domain containing E1)
- NPC1 (NPC intracellular cholesterol transporter 1)

Decreased expression (100):
GAPDH IGFBP3 TMSB10 SPARC SERPINE1 VIM MX2 MYADM ADAMTS6 MEIS2 ZBTB20 ZFP36L1 RSAD2 SUCNR1 P4HB HLA-B KCNQ5 RIGI PLAT POTEF IFIT2 TAPBP COL1A2 ZC3HAV1 MAP1B
RBMS3 MARCKS FOSL1 CUX1 HLA-C COL8A1 DKK1 PDE4D TIMP2 EGR1 VEGFA IFITM3 CCND1 DIRAS3 ACTG1 ZNFX1 CYB5R3 HSPB1 LY6E COPA SLC38A2 IFI16 LMNA HLA-A CDH13
IFITM1 WARS1 CD99 RPL28 RTN4 FN1 TAGLN2 ITGA5 ISG15 ENO2 ID1 PXDN MT2A SP100 IFIH1 UBC LAMA5 SMIM44 DEPP1 NAV1 PLSCR1 RNF213 PPDPF FADS2 PFN1
PARP14 JUN MTDH JAZF1 PKM RPS15 ACLY SH3KBP1 TMEM158 RPS6 SYT1 EPSTI1 CTSD TPI1 PML KCTD9 LGALS3BP FNDC3A BPTF OASL VDAC1 RPL9 IL7R AFF3 CAV1
